# APELA

Organism: Homo sapiens
Source: CM4AI KOLF21J CRISPRi Gene Perturbation Atlas, Harmonizome

Up-regulated genes (221):
AAMP, ADGRE3, AKR7A3, AMBP, ANGPTL6, ANKRD17, ANKRD63, APLNR, APOL6, AQP10, AQP6, ARHGAP33, ARL5C, ASGR2, ASPDH, ATP5F1E, ATP6V1C1, B2M, BDKRB1, BDKRB2, BPIFC, BSND, BTLA, C11orf42, C1GALT1C1L,
C3orf22, C7orf57, C8orf74, CAPN7, CARD16, CARD18, CARD9, CASQ2, CATIP, CCR9, CD274, CD28, CDH19, CDH5, CDON, CDRT4, CDSN, CFI, CIB4, CLDN22, CNKSR2, CPED1, CREB1, CRH, CSF3R,
CSTA, CXorf49C, CYBB, CYP2A6, CYP2C18, CYP4A22, DAND5, DCTN6, DDX4, DNAJB1, E4F1, EGR2, ELFN2, EPB41L4A, EPGN, ERGIC2, ETFA, EXOC3L4, F5, FATE1, FBN2, FCRLB, FLI1, FUT3, FXYD2,
GADL1, GARIN5B, GATA1, GGTA1, GJD4, GOLGA6C, GOLGA8J, GPAT2, GPR75-ASB3, GPRC5D, GRIN1, H2AC19, H2BW2, H6PD, HAPLN2, HHIPL2, HRCT1, IFI30, INHBB, INPP5K, IPO7, KCNK9, KIF12, KLF17, KLHL40,
KLLN, KNCN, KRT17, KRT86, KRTAP5-2, LCT, LDHC, LGSN, LKAAEAR1, LOC114841035, LOC124909439, LONRF3, LRRC2, LRRC25, LRRC63, LRRD1, LVRN, LY6G6D, MECP2, MGAM2, MIA, MLLT10, MMP10, MOG, MOV10L1,
MRPL30, MS4A4A, MS4A8, MUSK, MYL4, MYO18A, NHLRC1, NLRP3, NOX3, NOXRED1, NR2F2, OC90, OR10A4, OR2AJ1, OSGIN1, OTOF, P2RX1, PABPN1, PARVG, PCDHA7, PCDHA8, PDC, PDZD9, PHC1, PHKA2,
PLA2G12B, PLEKHS1, PLK1, PMP2, POTEF, PROX2, PRSS54, PSCA, PSG8, PSMA3, PVRIG, R3HDM2, RAX, RGS18, RGS9BP, RSAD2, RTL1, S100Z, SART1, SHC4, SIGLEC14, SKAP1, SLC18A3, SLC22A7, SLC22A8,
SLC28A3, SLC2A7, SLC31A2, SLC37A3, SLC44A4, SMIM47, SP9, SPATA25, SPATA31H1, SPINK4, SPINT3, SPMIP2, SPMIP9, SPTBN1, STK38L, SUPT20HL1, SYNGR4, TAS2R5, TBX20, TFAP2A, TKTL1, TM4SF19, TMEM198, TMEM68, TNFRSF18,
TNFSF4, TPPP3, TREH, TRPC7, TRPM8, TSPAN8, TTC27, TYR, USP40, VCX3A, WBP4, WDFY2, ZAN, ZC3H11D, ZCCHC7, ZNF140, ZNF232, ZNF594, ZNF705D, ZNF770, ZNRF2
